Organism: Homo sapiens
Source: Harmonizome dataset LINCS L1000 CMAP Signatures of Differentially Expressed Genes for Small Molecules
Set type: small molecule perturbation
Association: gene-small molecule associations by differential expression of gene following small molecule perturbation
Measurement: gene expression by L1000 assay

Increased expression (110):
PDLIM5, HOMER1, TBC1D9, JUNB, EIF4G1, G0S2, TACSTD2, KDM6B, TPM4, GPRC5A, IL6, PHLDA1, HMGA1, TM4SF1, MET, IL1RN, MCL1, CSNK1E, DUSP4, ARPP19, LIF, EHD1, SERPINB5, TICAM1, SFN,
SOD2, PDHX, PDGFC, RELB, CXCL1, TFRC, FBN2, MT1X, H2AC8, PLAUR, PEA15, LAMC2, TNFRSF10B, MICAL2, MAMLD1, ARHGEF2, MAFF, MMP1, 1060P11.3, CXCL8, SOX9, EMP1, PMEPA1, ALDH1A3, KLF4,
DUSP5, HBEGF, LRRFIP1, MYO10, LDLR, DDX21, PSME4, ATP13A3, OXSR1, IER3, SERPINB2, BMP2, EPHA2, INHBA, CXCL2, HS3ST1, ADGRL2, HERPUD1, NFKBIB, CXADR, CCL20, IL33R, PDE4B, ANXA10, S100A2,
SMAD3, MAP4K4, KRT17, BNIP3L, FOSL1, PHLDA2, SPHK1, ETS2, ENC1, S100P, COL11A1, NR4A1, KRT16, F2RL1, PPARD, CDKN1A, FOSB, PNP, RGS2, CD55, HK2, NR4A2, COL1A1, TNFAIP3, QKI,
PLK2, INPP1, TFF1, MT2A, LAMB3, CXCL3, EGFR, UAP1, PTGS2, KLF10

Decreased expression (88):
ERLIN2, COLEC12, AKR1C2, ACTG2, TPPP3, DPT, TMEM97, CFD, RPA3, PCP4, DCLK1, GNA14, MXRA5, ENPP2, PSPH, SLC5A6, RARRES2, RARRES1, HMGB3, ERBB2, CILP, C14orf132, NDN, RPS4Y1, MAOA,
TMT1A, CYP4B1, OLFML3, TSC22D3, SYT1, IGFBP2, PUF60, NPY1R, SELENOP, ALDH1A1, FZD7, KCNS3, CHFR, UGT2B17, MAF, MDK, GATA3, APOD, RPS11, CETN2, SLC16A7, MATN2, MAN1C1, GSE1, CEP15,
CPA3, ANK2, NRCAM, PRUNE2, PCOLCE2, NCOA2, VWA5A, FCGBP, CLEC3B, ADH1B, COG2, HSPA1A, LPCAT1, ASS1, NPC2, TMEM106C, L1TD1, CLIC2, TSPYL5, BHLHE41, CXCL12, AQP1, SFRP4, TUBA1A, RCAN1,
RRAGD, CHRDL1, CHN1, DERA, WWOX, AMACR, NVL, SALL2, GLB1L2, HMGN3, CD200, DHCR24, KIT

Gene set: BRD-A15079084_phorbol-12-myristate-13-acetate (PMA)_COV644_6.0_h_10.0_um
